Organism: Homo sapiens
Source: Harmonizome dataset LINCS L1000 CMAP Chemical Perturbation Consensus Signatures
Set type: small molecule perturbation
Association: gene-small molecule associations by differential expression of gene following small molecule perturbation
Measurement: gene expression by L1000 assay

Increased expression (12):
TFF2, PREP, LAMB4, COG2, CTSE, KRTAP2-4, FERMT1, MAP7, ATP2C2, MYLK3, ACAA1, CLIC4

Decreased expression (6):
- CRK (CRK proto-oncogene, adaptor protein)
- PSMD9 (proteasome 26S subunit, non-ATPase 9)
- PTK2 (protein tyrosine kinase 2)
- MTA1 (metastasis associated 1)
- ZNF667 (zinc finger protein 667)
- TAP2 (transporter 2, ATP binding cassette subfamily B member)

Gene set: BRD-K23077259
